Organism: Homo sapiens
Source: Enrichr library Gene Perturbations from GEO
Set type: genes differentially expressed after knockdown, knockout, mutation or overexpression of the named gene
Resource: http://www.ncbi.nlm.nih.gov/geo/

Up-regulated or higher (280):
ACTA1, ADA2, ADAMTS20, ADCY8, ADGRL4, ADORA2B, AGBL2, AGO4, AKR1C2, AKR1C3, ALDOC, AMY2B, ANK1, APBB3, APPL2, ARFGAP1, ARFRP1, ARHGEF6, ASS1, BBS9, BCHE, BDNF, BEST2, BHLHE40, BHLHE41,
BLCAP, BST2, C1orf115, C9orf40, CAD, CAV1, CCN2, CCN5, CCNT1, CCPG1, CD99, CDKN1A, CEBPB, CERK, CERNA1, CES1, CHAC1, CHCHD2, CHKB-CPT1B, CLDN4, COG7, COL18A1, COL6A3, COL9A3, COX20,
COX7A1, CPZ, CRYZ, CST1, CSTA, CTSK, CXCL14, CYP1B1, CYP26A1, DDIT4, DHRS2, DIDO1, DLL3, DNAJB4, DNAJC15, DOCK1, DPEP3, DRAM1, DTX2, EFEMP1, ENTREP1, EOGT, EPPK1, ERMAP, EVA1B,
EXOSC5, FCGR1A, FDXR, FLRT2, FNDC11, FOS, FOSL1, FXYD5, GABRP, GALNT3, GDAP2, GID8, GRHL2, GSS, GSTT1, GTF2H2B, GTF3C4, H1-10, H2AC11, H2AC25, H2AC6, HDHD3, HEY2, HLA-DQA1, HMBOX1,
HSD17B11, IER3, IFIT1, ISG20, JAK1, KCNMB4, KCNQ2, KCTD12, KDR, KLF2, KLHL27, LAMA5, LDB2, LILRP2, LIPE, LOC100505584, LOC100510692, LOC202181, LOC389906, LOC441204, LPL, LSM14B, LUZP2, LY75, MAFB,
MAMLD1, MANEA, MBP, MCF2L-AS1, MLPH, MN1, MRGBP, MT1E, MT1F, MT1H, MT1HL1, MT1M, MT1X, MT2A, MVP, MYL11, MYL7, NAALAD2, NDUFAF7, NFIB, NLGN1, NLGN4Y, NLRP2, NME8, NR1D2,
NTS, OLFML2B, OSBPL2, OXSM, PAK6, PANX1, PCMTD2, PDGFA, PDLIM2, PDZK1, PEG10, PGGHG, PHLDA2, PHYH, PIEZO2, PIGP, PIK3R1, PINLYP, PITRM1, PNMA8A, POLDIP2, POMZP3, PPDPF, PPIC, PPP1R3D,
PPP2R3B, PRDM14, PRKCQ, PRODH, PRPF6, PRPH2, PSTPIP2, PTER, PVALB, QPCT, RAB17, RAB40B, RASA4, RASA4B, RASL11B, RGS19, RGS5, RHCE, RHOBTB3, RIPOR2, RNASE4, RWDD2B, RXYLT1, S100A4, SATB2,
SCG2, SDAD1, SEC14L5, SERPINB9, SH3BGR, SIM1, SLC17A9, SLC18A2, SLC2A10, SLC30A1, SLC66A2, SLFN12, SLIT2, SMN2, SNHG3, SOCS1, SOCS2, SOHLH2, SOWAHC, SOX3, SPAG5, SPANXC, SPATA20, SPINK5, SREK1IP1,
SS18L1, ST20, STC2, STMN2, STRN3, STYXL1, SUCLA2, TAF4, TAGLN, TBC1D8B, TCEA2, TCFL5, TCL1A, TCL1B, TDRD12, TIMM50, TLK1, TMEM147-AS1, TNNC1, TNNT2, TPD52L2, TRIM5, TRPV1, TUBBP5, TXN,
TXNIP, UCKL1, UNC119, USP3, VCX2, VEGFB, VGF, VIL1, VLDLR, WDR41, WDR55, XRCC2, YTHDF1, ZBTB38, ZFP2, ZFP36L2, ZGPAT, ZNF124, ZNF137P, ZNF16, ZNF239, ZNF248, ZNF37BP, ZNF426, ZNF493,
ZNF512B, ZNF516, ZNF571, ZNF702P, ZP3

Down-regulated or lower (320):
ABCA1, ABCG2, ABHD5, ADAM23, ADAMTS5, ADD2, ADI1, ADM, ADRA2A, AFDN-DT, AGA, AHI1, AIPL1, AKIRIN1, ANKRD7, ANO1, ANXA4, APOBEC3B, ARHGAP15, ARNT2, ASTN1, ATG16L1, ATP10D, ATP2B1, ATP8A2,
AUTS2, BACH2, BAZ1A, BCL11B, BIK, BMP2, BRCA2, BTF3P13, CA2, CA4, CABYR, CADM1, CALB1, CAND2, CAPN15, CBLN1, CCDC88A, CCDC91, CCDC92, CCNG2, CD83, CDA, CDH11, CDH2, CDH6,
CDH9, CEMIP2, CEP70, CHML, CIDEB, CLC, CLGN, CLK3, CNKSR2, CNMD, CNTNAP2, COMMD10, COMT, CORO1A, CPN1, CPNE1, CRYBA1, CRYBA4, CTNND2, CTSF, CXCL5, CXCR4, CYB5B, CYTH2, DACT1,
DDX43, DGCR11, DKK1, DLEU2, DLK1, DOCK4, DPYSL3, DSC2, EFHC1, EFNB2, EGFL6, EGLN3, EIF1AY, EML1, EMX2, ENC1, ENPP2, EPB41L5, EPHA4, FAM149A, FAS, FBLN5, FBN1, FBN2, FBXL14,
FERMT1, FEZ1, FGF4, FHOD3, FLRT3, FRZB, FST, FUT8, FZD2, GAD1, GADD45G, GARS1, GDF3, GPC3, GPR19, GRAMD1C, GREB1L, GSAP, GSR, GSTM2, GSTM5, GUCA1A, HAS2, HESX1, HLA-A,
HLA-DRA, HLA-DRB1, HLA-DRB3, HLA-DRB5, HPSE, HTR1A, IFI16, IFITM3, IL1RAP, INPP5F, IREB2, JAM2, KAT2B, KAT7, KCNK12, KCNN2, KIF25, KIF5C, KIFAP3, KLKB1, KYAT3, LACTB2, LDHC, LGALS14, LGI1,
LGR4, LHFPL6, LHX2, LIM2, LIMCH1, LIPA, LIPG, LMCD1, LPAR6, LRP12, LRRN3, MALT1, MAN2B2, MAP1B, MAP3K8, MAPK10, MARCHF3, MATN3, MBD4, MCAT, MCMBP, MCOLN3, MCTP1, ME3, MEIS2,
MFHAS1, MICAL3, MLLT11, MNS1, MOCOS, MON1B, MPPED2, MUC4, MYLK, NAAA, NCALD, NCAN, NDP, NECTIN3, NEDD4, NME5, NMRK1, NNAT, NOCT, NR2F2, NR3C1, NRIP3, NRP2, NSUN6, OR7E14P,
ORM1, PALLD, PALM2AKAP2, PAQR5, PAX6, PCDH8, PCDHA6, PCP4, PCYT1B, PDE10A, PDLIM3, PDYN, PF4, PHC2, PHTF1, PI4KAP1, PIGN, PKP3, PLA2G3, PLA2G4C, PLA2G7, PLAAT3, PLAAT4, PLPPR4, PMEL,
PNPLA3, POPDC3, PPARGC1A, PPIEL, PRKAB2, PROCR, PROS1, PRSS23, PRUNE2, PSMB9, PTN, PTPN20, PTX3, PUDP, PWAR5, RAB33B, RAD51C, RAI2, RDX, RESF1, RGL1, RGN, RGPD5, RHOH, RIGI,
RND1, ROR2, RRP7A, RYR1, RYR3, SCN1A, SCRN3, SEMG1, SETBP1, SH3BP5, SLC12A1, SLC22A3, SLC31A2, SLC38A4, SMAD7, SNHG14, SOAT1, SOS1, SOX11, SPINK2, SPOCK1, SPON1, SPON2, SPP1, SPTBN2,
ST6GALNAC5, STEAP1, STYK1, SUSD5, SYT11, TAC1, TAF13, TAF1B, TCP11, TENM4, TESC, TEX14, TGFBR3, TIMM10, TMEM255A, TNFAIP6, TNFRSF11A, TP53I3, TPH1, TRAPPC2L, TRHDE, TSPAN7, VCAM1, VCAN, VIM,
VWF, WBP1L, WIPI1, WLS, WNT4, YAF2, ZBBX, ZEB2, ZFHX4, ZIC1, ZNF143, ZNF208, ZNF257, ZNF492, ZNF562, ZNF613, ZNF675, ZNF682, ZNF75D, ZRSR2P1

Gene list: LRRK2 dominant negative mutation - G2019S homozygous human GSE33298 sample 1743
Study: GSE33298
